Organism: Homo sapiens
Source: Harmonizome dataset LINCS L1000 CMAP Chemical Perturbation Consensus Signatures
Set type: small molecule perturbation
Association: gene-small molecule associations by differential expression of gene following small molecule perturbation
Measurement: gene expression by L1000 assay

Increased expression (14):
- WBP2 (WW domain binding protein 2)
- NUP85 (nucleoporin 85)
- SNAP25 (synaptosome associated protein 25)
- SLC6A9 (solute carrier family 6 member 9)
- NSDHL (NAD(P) dependent 3-beta-hydroxysteroid dehydrogenase NSDHL)
- GP2 (glycoprotein 2)
- YARS1 (tyrosyl-tRNA synthetase 1)
- FADS1 (fatty acid desaturase 1)
- IRX4 (iroquois homeobox 4)
- RELB (RELB proto-oncogene, NF-kB subunit)
- CARMIL1 (capping protein regulator and myosin 1 linker 1)
- NAT9 (N-acetyltransferase 9)
- LONP1 (lon peptidase 1, mitochondrial)
- PCK2 (phosphoenolpyruvate carboxykinase 2, mitochondrial)

Decreased expression (5):
- GAPDH (glyceraldehyde-3-phosphate dehydrogenase)
- RBM12B (RNA binding motif protein 12B)
- SIRT3 (sirtuin 3)
- TYMS (thymidylate synthetase)
- EIF3F (eukaryotic translation initiation factor 3 subunit F)

Set: BRD-K96420933
